Set: CPC018 HEPG2 6H-maprotiline hydrochloride-10.0
Species: Homo sapiens
Database: Enrichr library LINCS L1000 Chem Pert
Set type: genes differentially expressed after treatment with a drug or compound
Resource: https://clue.io/

Up-regulated or higher (53):
- ABI2 (abl interactor 2)
- ADGRG1 (adhesion G protein-coupled receptor G1)
- ADH5 (alcohol dehydrogenase 5 (class III), chi polypeptide)
- ALG12 (ALG12 alpha-1,6-mannosyltransferase)
- ANO10 (anoctamin 10)
- ARHGAP19 (Rho GTPase activating protein 19)
- ASCL1 (achaete-scute family bHLH transcription factor 1)
- ATXN2L (ataxin 2 like)
- B4GALT1 (beta-1,4-galactosyltransferase 1)
- BATF (basic leucine zipper ATF-like transcription factor)
- BEX4 (brain expressed X-linked 4)
- CACYBP (calcyclin binding protein)
- CADM4 (cell adhesion molecule 4)
- CALCRL (calcitonin receptor like receptor)
- CASKIN2 (CASK interacting protein 2)
- CBFA2T2 (CBFA2/RUNX1 partner transcriptional co-repressor 2)
- CHRDL1 (chordin like 1)
- CIZ1 (CDKN1A interacting zinc finger protein 1)
- CLCN7 (Cl-/H+ antiporter 7)
- CLPX (caseinolytic mitochondrial matrix peptidase chaperone subunit X)
- COCH (cochlin)
- CREB3L1 (cAMP responsive element binding protein 3 like 1)
- DDB2 (damage specific DNA binding protein 2)
- DLGAP4 (DLG associated protein 4)
- DSG2 (desmoglein 2)
- ECEL1 (endothelin converting enzyme like 1)
- EDA (ectodysplasin A)
- EP400 (E1A binding protein p400)
- ERG28 (ergosterol biosynthesis 28 homolog)
- GNB5 (G protein subunit beta 5)
- GNG5 (G protein subunit gamma 5)
- GPRASP3 (G protein-coupled receptor associated sorting protein family member 3)
- HNRNPD (heterogeneous nuclear ribonucleoprotein D)
- HYOU1 (hypoxia up-regulated 1)
- KAT8 (lysine acetyltransferase 8)
- LINC00588 (long independently transcribed non-coding RNA 588)
- LMO4 (LIM domain only 4)
- MAP2K2 (mitogen-activated protein kinase kinase 2)
- MEIS3P1 (Meis homeobox 3 pseudogene 1)
- MT1G (metallothionein 1G)
- MTMR7 (myotubularin related protein 7)
- NAXD (NAD(P)HX dehydratase)
- NBR1 (NBR1 autophagy cargo receptor)
- NCR1 (natural cytotoxicity triggering receptor 1)
- NCR3 (natural cytotoxicity triggering receptor 3)
- PWP1 (PWP1 homolog, endonuclein)
- RTN3 (reticulon 3)
- STX1A (syntaxin 1A)
- TALDO1 (transaldolase 1)
- TANC2 (tetratricopeptide repeat, ankyrin repeat and coiled-coil containing 2)
- UBR7 (ubiquitin protein ligase E3 component n-recognin 7)
- ZNF821 (zinc finger protein 821)
- ZNF83 (zinc finger protein 83)

Down-regulated or lower (32):
CA4 FAM149B1 HNF4G GATA3 SOS2 FKBP1A PRDX6 PARP1 HDAC6 CCL18 SH3BP5 UBE3C CUL9 CARMIL1 TCERG1 TRMT5 ARHGAP28 ELMO2 GTSE1 CCL5 APOE CTRB2 HMBS SNHG32 NPRL3
DNAL4 BECN1 GABRQ HNRNPL GPD2 MCTP1 NOLC1
